Organism: Homo sapiens
Source: Enrichr library RNAseq Automatic GEO Signatures Human
Set type: genes differentially expressed between conditions of a GEO RNA-seq study

Up-regulated or higher (250):
AARS1, ABCC1, ABCC4, ABHD2, ACACA, ACLY, ACSL3, ADAM9, ADM2, AHNAK, AKAP1, ALDH1A3, ANKH, ARF1, ARFGEF3, ARG2, ARHGEF26, ASNS, ATAD2, ATF3, ATF4, C19orf48P, C1orf116, C1orf21, CALR,
CALU, CAMKK2, CARS1, CBS, CDC42BPA, CDYL2, CEBPB, CEBPG, CENPN, CHAC1, CLGN, COL4A5, COPG1, CREB3L4, CSNK1A1, CYB5A, DBI, DCXR, DDIT3, DDIT4, DDX21, DEGS1, DHCR24, DNAJA3, DNM1L,
DUXAP9, ECI2, EEF1A1, EGFR, EIF3I, EIF4EBP1, ELOVL5, ENDOD1, ERGIC1, ERN1, ETV1, FAM174B, FASN, FAT1, FECH, FGFRL1, FICD, FKBP5, FLNB, FYRD1, GAGE2E, GARS1, GDF15, GLUD1, GLYATL1,
GOLGA3, GPR158, GPT2, GREB1, GRHL2, GRK2, GSR, GTPBP2, GUCY1A1, H2AZ1, HAX1, HDLBP, HERPUD1, HES6, HIPK2, HMGCR, HMGXB3, HOMER2, HSD17B4, HSP90B1, HSPA9, HYOU1, IARS1, IDH1, IGF2R,
JAG1, KCNMA1, KCNN2, KLK2, KLK3, KLK4, KRT18, KRT8, LAMC1, LCP1, LIMCH1, LMAN1, LPAR3, LRATD2, LRIG1, LRRC59, MAF, MAOA, MAPK6, MARS1, MAZ, MBOAT2, MCCC2, MICAL1, MLEC,
MOCOS, MPC2, MPHOSPH9, MT-CO3, MTHFD2, MTMR9, MTOR, MTRNR2L1, MTRNR2L10, MTRNR2L12, MTRNR2L4, MTRNR2L6, MTRNR2L8, MYCBP2, NANS, NARS1, NCAPD3, NDRG1, NEDD4L, NIBAN1, NKX3-1, NRSN1, NUCKS1, NUPR1, ODC1,
P4HB, PACSIN2, PCK2, PCYT2, PDIA4, PEA15, PEX10, PKD1, PKD1P1, PLCG2, PLLP, PLPP1, PLPP5, PMEPA1, PPIB, PRDX6, PRKDC, PRR15L, PRUNE2, PSAT1, PSMD8, PSPH, PTMA, PTPRM, PYCR1,
PYGB, RAB3B, RACK1, RASSF3, RDH11, REPS2, RHOU, RIMBP3C, RNF41, RPL26, RPL37A, RPL4, RPL9, RPLP0, RPN1, SARS1, SCAP, SEC11C, SEC61A1, SEMA3C, SERP1, SETD7, SHMT2, SHROOM3, SLC1A5,
SLC25A37, SLC31A1, SLC38A1, SLC39A10, SLC39A14, SLC39A6, SLC39A7, SLC3A2, SLC41A1, SLC43A1, SLC45A3, SLC6A9, SLC7A1, SLC7A11, SMG5, SMS, SND1, SORD, SORD2P, SPDEF, SPECC1L, SPON2, SSR3, STC2, STK39,
STT3A, SURF4, TARS1, TFRC, THRAP3, THRB, TMEFF2, TMEM79, TMPRSS2, TPD52, TRIB3, TSC22D3, TXNDC5, UAP1, USP9Y, VEGFA, WARS1, WWC1, XPOT, YARS1, ZBTB10, ZBTB16, ZMIZ1, ZNF419, ZPR1

Down-regulated or lower (250):
ABCA12, ABCA2, ABR, AC010970.2, ACKR3, ACP3, ADGRG6, ADGRL1, AGRN, AIDA, AP000769.1, ARAP1, ARL6IP5, ASAP2, ASPNAT, ATIC, ATN1, ATP11A, ATP1B1, ATP2B1, BAHCC1, BARD1, BCHE, BCL9L, BLOC1S6,
BMF, BRD3, BRD4, BTD, C1R, CAMK2N1, CBLN2, CBX6, CCNG2, CCNI, CD81, CDC42BPB, CDK8, CDR2L, CELSR2, CERS2, CHD3, CHD4, CHD6, CLSTN1, CLSTN3, COBL, COL5A2, CSMD1, CSNK1D,
CTBP1, CYB561A3, CYTH3, DDC, DDR1, DGKH, DPYSL2, DUSP8, ECH1, EEF1A1P5, EEF1A1P6, EEF1A2, EGR1, EIF1, ENO2, ENSA, EPHX1, EPPK1, ERBB2, FKBP9, FLOT2, FN1, FOLH1, FOS, FTH1,
FTL, FUS, GAPDH, GASK1B, GATA2, GNAS, GNB1, GOLPH3L, GPI, GRB10, HACL1, HELZ2, HLA-V, HNRNPA2B1, HNRNPD, HNRNPUL2-BSCL2, HOXB13, HOXC12, HSP90AA1, HSPA1B, HSPA5, HSPA8, IER2, INSIG2, IPO8,
IRF2BPL, IRF6, KDM6B, KHDRBS1, KIF5B, KMT2C, LASP1, LDHA, LPCAT3, LRBA, LRRN1, LTBP3, MACROH2A1, MANEA, MAP1B, MAP1S, MAP2K3, MAPKAPK2, MAPRE2, MARCKSL1, MARVELD2, MBOAT7, MCL1, MID1, MIDN,
MLXIP, MMP24OS, MORF4L1, MT-CYB, MT-ND2, MT-ND4, MT-ND5, MTCL2, MYH10, MYLK, MYRIP, NAP1L1, NCOR2, NET1, NETO1, NFIC, NFIX, NFKB1, NHSL3, NIPSNAP3A, NOTCH3, NPEPPS, OCLN, OPRK1, PABPC1,
PAK2, PCBP1, PCBP2, PCDH11Y, PCGF2, PHF12, PIK3CD, PIK3R3, PITX1, PKIB, PKM, PLA2G2A, PLCB4, PLD1, PLEKHB1, PMS2, POM121C, PPDPF, PPP2R2A, PRKD1, PRPF19, PRR12, PRRC2A, PRRC2B, PSAP,
PTPN23, PXN, QSOX1, RAB11B, RAB7A, RAI1, RNF145, RP5-850E9.3, RPA1, RPL3, RPL3P4, RPLP1, RPS2, RPS28, RTN3, SCAF1, SDC3, SDC4, SELENBP1, SEPHS2, SEPTIN9, SERINC5, SESN1, SESN3, SEZ6L2,
SF1, SIDT2, SLC12A6, SLC12A7, SLC30A4, SLC37A3, SLC44A1, SLITRK3, SNRK, SNRNP200, SOX4, SPINT2, SPTAN1, SPTLC3, SQSTM1, SRCIN1, SRRM2, ST3GAL1, ST7, SUFU, SUSD6, SYT4, SYTL2, TIMP2, TLE3,
TLL1, TM7SF2, TMEM38B, TNFRSF10D, TNRC18, TOP1, TP53INP1, TRPS1, TSPAN3, TTYH3, TUBB, TUBB4B, TULP4, TXNIP, UBQLN2, UGT2B15, UGT2B17, WDR26, WNK2, WWP2, YAP1, ZBTB43, ZNF462, ZNF703, ZYX

Gene set: Gsk 24 Hrs Weeks GSE114267 4
Study: GSE114267
